NDUFA4
Homo sapiens, CM4AI KOLF21J CRISPRi Gene Perturbation Atlas, Harmonizome

Up-regulated genes (308):
CCDC121 SPDYE16 EMC3 OXCT1 OSBPL1A FOXG1 CFAP54 CFAP299 GAS2L2 CFAP74 GTF2E2 EGFLAM NAT8 PPP1R3E KASH5 C1QL2 CLEC2A WBP2 PGLYRP1 ZNF446 SLC52A3 DDX27 CACNA2D4 SLC40A1 EPHA5
P2RX7 CX3CL1 RTL9 NOXO1 LIPH EIF4EBP3 LOC124900192 IZUMO4 TMEM63B ARHGAP28 MYH15 ACVRL1 TRIM17 AKR1B15 GFY NEURL1 SMPD1 CIMAP2 WLS GFI1B GPATCH2L RARS1 C1QTNF7 FGFR3 PCDHGB1
NIPAL4 TM2D2 SLC46A1 CAGE1 SPON2 ST8SIA4 TNFRSF10B WDR87 TMPRSS11A CIB4 PYCR3 THNSL2 SPRYD3 ZAR1 ARL4D SLC38A8 NWD2 ZNF471 GRIFIN USP35 TAL2 KCNIP3 TBX1 VCX3A LECT2
PGBD4 OXT DCAF16 ZBTB46 MRC1 FBF1 DUSP6 DCST2 ADAM12 TFAP2E FH AGBL4 SLCO6A1 TAS2R10 TNR THSD1 ADAM8 PLEK2 NUP155 BRF1 RRH CAPN9 CD48 ADCY4 TEX12
ASIC4 PNMA8B SYTL4 CD19 NELL1 ATP12A VAV1 TRIM7 DPM1 MINAR2 CDHR4 ILDR2 DCAF1 ZIC4 ULBP3 BHLHA9 NNMT NTNG1 ZC3H11D PCDHGA9 EPX PCDHA7 B3GALT2 SMIM9 CRIPTO3
INSYN1 MAGED4B TMEM235 ACAD11 CBX5 ZNF227 CPZ HAL MYO7A IRAK1 ARHGAP30 MLANA DLL4 SLC6A12 UPB1 SPATA45 GUCY2D CD36 RNF43 SPHKAP CFAP53 DSCAML1 C5orf46 TXK OLIG1
APOM B3GALT6 BORCS6 MOSPD1 RDH8 FADS6 HMX1 CCDC17 USP12 XRCC1 UBE2QL1 DGAT2L6 DPP7 LPAR5 CALHM2 BTNL9 OC90 SMC1B C6orf118 DHFR HS3ST2 NPR3 SQOR CLEC19A NCOA3
IL17C IAPP CYP4F12 CPA2 LGALS12 XCR1 PRICKLE3 HLA-DMB ACSBG2 SOWAHB RNF126 EPB41 NIBAN3 AFAP1 CARMIL2 SMIM18 ZNF671 DEFB131B ADRA2A C2orf80 RAB11FIP1 ZFP92 ACOT12 HYKK MIOX
TMEM229A TLR7 ZNF501 RHOXF2 ACP7 EIF4E1B ZDHHC11B COL15A1 SEC23A PTTG2 SHISA7 MCHR1 CNTF DYNAP BIRC3 MPIG6B GHRHR SEPTIN9 CIMIP3 USP45 PRSS22 GOLGA6L4 SDS FPR1 HCRT
B3GNT3 CACNG7 DEFB136 ADRA1B CA10 RIIAD1 CFHR3 CCDC163 PRKAB1 GDPD5 ZNF285 P2RX3 CAPS CIC GRM6 EMP1 LAMP5 LRRC66 RAB37 ZNF648 AKR7L CD70 CRIP1 GJB5 EQTN
GLA CADPS2 SSRP1 FITM2 SLC15A5 LCT SLC10A6 FLT3 KCNJ15 QNG1 PPP1R36 ZNF26 ZNF575 DUSP26 TFEB CCDC30 TTBK1 AQP4 C10orf105 CYP4X1 GPN2 ABCG1 KLF2 SYTL5 LRRN4CL
GON7 CFD ARL11 SYT5 CACNA1F AHRR TREX2 ITGAD ABCC3 TFPI BPGM HSPB6 NPAS4 IER5L PSD4 ILDR1 STAG2 CSMD3 NAA35 FOXD1 IL18 SELENOI TGM4 OTOF XRN1
GAL3ST2 FPR2 AIPL1 RPS7 MGST2 SEMA3G FITM1 TNNC2
